Organism: Homo sapiens
Source: Enrichr library L1000 Kinase and GPCR Perturbations
Set type: genes differentially expressed after knockdown, knockout, mutation or overexpression of the named gene
Resource: https://clue.io/

Up-regulated or higher (300):
SMCHD1, DIPK2B, DRC11, RANBP9, ACP1, MAP1LC3B, SLC5A2, FGF20, TJP3, TAS2R3, STARD13, MRE11, PGS1, SAP30L-AS1, CCDC69, VPS13D, COX6B1, AAR2, AVIL, RSL24D1, RBM15, AHR, TCP1, RAD51B, PPIAL4A,
FRMD4A, DYRK1B, DDX43, SPAG11A, SMG8, RARS2, TBX19, JMJD6, IGFBP3, SF3A1, TTTY2, FEM1C, VPS13C, MPPED1, GAK, CLCN5, RNF138, OLFML1, ZNF226, GRM1, HES2, ITGB1, MECP2, RCC1, TFIP11,
F11, PLA2G10, KATNBL1, HOXC5, KLF5, UBE2G1, KRTAP2-4, CARD10, CNOT8, KLHL36, LOC100507630, TRMT9B, RTL8A, GTF3C1, KCNE1, MAPKAPK5, AGTPBP1, IER3, NUP160, NXPH3, HES1, PCDH8, TAF4, TRIM10, MYO16,
ACVR1B, SNX16, DUSP21, MAN2B2, UBXN2B, PIWIL2, THG1L, ADISSP, FGF8, UBR2, INPP5F, ZBED1, ABCD2, GAPDHS, CCDC28A, CNKSR2, EDC3, RANBP17, ZNF79, PHLDA3, HPS6, BHLHE40, AMH, GNG13, PPP4R4,
CDK13, LRP2BP, DENND6B, SRSF5, UQCRB, EP300, KCNQ1, ACAA1, ASIP, CADPS2, AFDN, ARID1A, EOLA2, ELOA2, DIO3, IL36G, OCLN, PCDHGA10, CCT6A, CD180, OR2J2, ABCC9, SLC25A36, DYM, RNF32,
CALCB, ACAT1, PRO2012, SLC9A2, SLC9A5, HTN1, MAP1LC3C, IL19, FBXW4P1, ZFP36, SCAF8, LRRC61, TNIP2, JPH3, STAMBPL1, HOXD11, SP1, MOSPD1, RNLS, PATJ, XPNPEP2, GID8, ST8SIA2, CTDSPL, ST14,
LINC02249, BICRA, HTR3B, DENND2D, TIMM17A, HOXC11, ACBD3, SNX29P2, HERC4, KIR2DS1, CD4, PLCH1, BMP3, EDN2, CROCC, SLC66A3, ST3GAL6, SERPINE1, LARP1, VPS26A, VAV3, OSTM1, TJP1, DNAH7, ST7,
CUBN, AFF4, GPRC5C, TICAM1, CLXN, MEGF6, SSH1, PITPNM1, SSX3, NR4A1, RMI1, CUL4B, OR52A1, SAFB, PPCDC, CDC27, MOB4, PRR14L, AGRP, MAP2K1, FBXW10B, SAP18, ATN1, PAX3, OTUD3,
CLCN7, CDC20, PRPF6, RMC1, CPLANE2, MRPS33, DLG2, SMR3A, CBX8, PUF60, MAP2K5, LOC100507424, ZNF3, SNHG3, CBLB, ACOT11, AP2A2, BUB1, ASS1, CAMKK2, PRKAA2, ZNF629, OR2J3, SLC20A2, CCDC30,
ATP9A, PRAMEF10, STN1, CYP2A7, TBC1D30, EDC4, RAB40AL, SAMD4B, TRIM23, RNF6, REM1, N4BP2L2-IT2, LPAL2, RARG, CEACAM3, GRID2, SLC15A2, TRAPPC9, DEDD, GBX2, GUCY2D, DHRS1, GSTO1, INSIG1, FOS,
GNAO1, HCFC1, DCAF4, DLX4, RBM26, RPL17, CFAP46, ENOX2, CD300A, SOHLH2, DAXX, GRPEL1, MGAT5, COL4A1, CRYBB1, NCOA3, C22orf31, DMC1, SLC9A3, GRIA3, PLA2G2E, CALY, FOXA1, ANGEL1, MYO10,
KDM7A, LOC284244, TDRD7, LIMS1, TSGA10, WASL, AURKAIP1, WASF1, DOCK9, HTR1F, RPA4, ELMO3, TAF1A, KCNK10, KRT36, OR2B6, ARHGAP26, H2AC4, DNAI7, C5AR2, CLCNKB, UBE3A, MT4, LINC03124, SLC16A8

Down-regulated or lower (300):
SIGLEC6 GSTP1 ASB1 MYL10 MUC8 POMT2 DCAF17 MAN1A2 DYNLT1 EXOG SACM1L TAS2R7 SKA1 TSSK2 CLN3 PCDHB1 RTEL1 CENPO PMS2P1 ATP5MG KLHL1 RERE TM2D1 PSD NPY6RP
FRMD4B TRDMT1 HDAC11 ZNF174 HTR7P1 RPS14 GDNF KCNAB3 ABCB8 RPLP1 DNAH17 OAZ3 MICU1 P2RY6 LINC00260 PTPA KLHL27 NUDT18 CCDC28B MINDY1 SPARC PPP6R2 PRKN LBX1 PBOV1
GRK3 SLC22A17 DDC EYA3 CENPN KIAA0509 SLC52A2 COL9A2 TMCO6 CHPT1 NEUROD2 KLF12 ILK ZP2 NEUROD4 EMC1 DSCC1 RASA3 DIO2 GSTM2 CCDC134 PCGF1 FOLR2 DZIP3 NCR3
ROM1 SEMG2 CROT TBX5 CACNG5 CLEC16A DKFZP434A062 TOMM70 DCAF15 GNRH2 TFEB H2BC13 ZNF771 CORO1B ATP5IF1 GPATCH2 SLC6A5 CHRNE ITGAE JMJD7 LOC80054 DDX28 HTR4 GABRG3 POLR3F
CD80 CCNA1 LYPD1 NAA15 RHOBTB1 P3H2 CDK16 NUCB2 NQO2 LIMS2 NCAPD3 FIRRM SOX14 UFSP2 DYRK4 SLC25A42 AVP ZNF76 HCFC2 RUVBL1 PUM2 C11orf21 QRSL1 IFNG AOC2
MOGAT2 EEF2KMT PLXNB1 LOC100131532 COA4 AKR1B1 SBF1 MTHFR TRIP11 CTCF SNTG2 ATP5MC2 GRM5 DSC1 WDR62 RTN4 VPS45 ABCA2 ANO2 TRAP1 PHLDB1 SIM1 TAS2R8 AURKA AFF3
DPF1 ROBO4 ZFP64 RASSF8 ZNF764 ATXN10 TAF6L SLC6A2 HJURP ADGRD2 PIN1 EPHX3 LDHB TRPC7 EPB41L4A-DT WT1-AS CYP2A7P1 VPS54 SETD4 NIPAL3 PCDHA6 SLC39A2 SEMA6C FBXL5 LOC79999
MLL4 HEYL ZNF207 KHNYN HEXA-AS1 SLC22A11 QRICH1 GGA2 ZNF385D CCL17 B4GALT7 KIAA0319 RRP9 ZBTB7C MTNR1B FMO6P ZC4H2 TRBV10-2 ASPSCR1 IL4 GJA8 ZNF671 MFF NTN3 ALDH3B2
FAM66D INTS3 AQP6 NOS1AP HDLBP AMELY DAG1 THPO CHRD NCOR2 WNT8B NRTN PSMB1 ALG12 RCAN3 OGFOD1 XCR1 TMSB4Y POSTN TLE1 PARK7 OR1F1 ARHGEF15 CRYBB2 RPGRIP1
ATP2C1 VARS1 SCN7A FAM162A TNP2 SKIC8 ZFHX2 NXPH4 GSTCD TNFSF18 MYT1 PPP1CB COG4 HAND2 MRPS18C DNAJC13 NPPC CD44 SLC35A1 TULP1 PKD2L1 NRL KIAA0040 IL12A DNAJC11
SRPX2 SBNO1 PPIL2 EPN1 ZBTB6 PROP1 PRLH GRM7 ZC3H11A PNMA3 SMG7-AS1 ARID3A JPH2 PIDD1 ID2B MON2 KCNC3 MAFK AP3B1 EEF1E1 RAD51 GNAT1 DHX57 CEMP1 TAPT1
TBL1Y NIN TMEM50A SCN9A PCDHB8 INSL6 TNPO2 BIN3 SNX6 MYL3 LRFN3 KCNQ1DN PSMB6 ZIC4 SNTA1 DSTNP2 ABCC4 CHRM2 FGF23 ZNF639 FGF5 PDSS2 CDH4 MYRF GLRA1

Set: PIM2 knockdown 96h PC3
